# CPC006 NCIH2073 6H-teniposide-1.25

Organism: Homo sapiens
Source: Enrichr library LINCS L1000 Chem Pert
Set type: genes differentially expressed after treatment with a drug or compound
Resource: https://clue.io/

Up-regulated or higher (87):
- AAGAB (alpha and gamma adaptin binding protein)
- AAK1 (AP2 associated kinase 1)
- ADAMTS8 (ADAM metallopeptidase with thrombospondin type 1 motif 8)
- ADRA1A (adrenoceptor alpha 1A)
- AKAP9 (A-kinase anchoring protein 9)
- AP2S1 (adaptor related protein complex 2 subunit sigma 1)
- APMAP (adipocyte plasma membrane associated protein)
- APOE (apolipoprotein E)
- APOOL (apolipoprotein O like)
- ARL4A (ARF like GTPase 4A)
- ARL6IP4 (ARF like GTPase 6 interacting protein 4)
- ASB4 (ankyrin repeat and SOCS box containing 4)
- ASMTL (acetylserotonin O-methyltransferase like)
- ATOSB (atos homolog B)
- BLTP2 (bridge-like lipid transfer protein family member 2)
- C11orf71 (chromosome 11 open reading frame 71)
- CARD8 (caspase recruitment domain family member 8)
- CBLL1 (Cbl proto-oncogene like 1)
- CCKBR (cholecystokinin B receptor)
- CEP164 (centrosomal protein 164)
- CRY2 (cryptochrome circadian regulator 2)
- DAG1 (dystroglycan 1)
- DDB2 (damage specific DNA binding protein 2)
- DGCR6L (DiGeorge syndrome critical region gene 6 like)
- DPF2 (double PHD fingers 2)
- DYRK1B (dual specificity tyrosine phosphorylation regulated kinase 1B)
- ELAVL2 (ELAV like RNA binding protein 2)
- ENC1 (ectodermal-neural cortex 1)
- EPS8 (EGFR pathway substrate 8, signaling adaptor)
- FOXC2 (forkhead box C2)
- GDF10 (growth differentiation factor 10)
- GNL3L (G protein nucleolar 3 like)
- HADHA (hydroxyacyl-CoA dehydrogenase trifunctional multienzyme complex subunit alpha)
- HTR3A (5-hydroxytryptamine receptor 3A)
- HTR5A (5-hydroxytryptamine receptor 5A)
- HUNK (hormonally up-regulated Neu-associated kinase)
- HUS1 (HUS1 checkpoint clamp component)
- IL16 (interleukin 16)
- ITGA5 (integrin subunit alpha 5)
- ITGA6 (integrin subunit alpha 6)
- ITGB3 (integrin subunit beta 3)
- ITGB3BP (integrin subunit beta 3 binding protein)
- KIF18B (kinesin family member 18B)
- KIRREL1 (kirre like nephrin family adhesion molecule 1)
- KLHL26 (kelch like family member 26)
- KRT5 (keratin 5)
- LOC440434
- MTMR4 (myotubularin related protein 4)
- NGB (neuroglobin)
- NOX4 (NADPH oxidase 4)
- NPBWR2 (neuropeptides B and W receptor 2)
- NPRL3 (NPR3 like, GATOR1 complex subunit)
- NR1H2 (nuclear receptor subfamily 1 group H member 2)
- NR2F6 (nuclear receptor subfamily 2 group F member 6)
- NRG1 (neuregulin 1)
- NTRK2 (neurotrophic receptor tyrosine kinase 2)
- OR2W1 (olfactory receptor family 2 subfamily W member 1)
- OXA1L (OXA1L mitochondrial inner membrane insertase)
- P4HTM (prolyl 4-hydroxylase, transmembrane)
- PAGR1 (PAXIP1 associated glutamate rich protein 1)
- PDE6G (phosphodiesterase 6G)
- PIGV (phosphatidylinositol glycan anchor biosynthesis class V)
- PLPBP (pyridoxal phosphate binding protein)
- PMP22 (peripheral myelin protein 22)
- PMPCA (peptidase, mitochondrial processing subunit alpha)
- PNLIPRP2 (pancreatic lipase related protein 2 (gene/pseudogene))
- POLR2E (RNA polymerase II, I and III subunit E)
- PRCP (prolylcarboxypeptidase)
- PRPH (peripherin)
- PRRC2C (proline rich coiled-coil 2C)
- RARB (retinoic acid receptor beta)
- RASA3 (RAS p21 protein activator 3)
- RETSAT (retinol saturase)
- RTN3 (reticulon 3)
- SHTN1 (shootin 1)
- SLC25A4 (solute carrier family 25 member 4)
- SOS2 (SOS Ras/Rho guanine nucleotide exchange factor 2)
- ST3GAL6 (ST3 beta-galactoside alpha-2,3-sialyltransferase 6)
- STXBP1 (syntaxin binding protein 1)
- TBC1D1 (TBC1 domain family member 1)
- TCERG1 (transcription elongation regulator 1)
- TCP11L1 (t-complex 11 like 1)
- TJAP1 (tight junction associated protein 1)
- UBE2C (ubiquitin conjugating enzyme E2 C)
- WASHC3 (WASH complex subunit 3)
- XBP1 (X-box binding protein 1)
- ZC3H7B (zinc finger CCCH-type containing 7B)

Down-regulated or lower (83):
- GPRASP3 (G protein-coupled receptor associated sorting protein family member 3)
- ARHGAP25 (Rho GTPase activating protein 25)
- ZNF839 (zinc finger protein 839)
- ZNHIT6 (zinc finger HIT-type containing 6)
- ACTG1 (actin gamma 1)
- STAT5B (signal transducer and activator of transcription 5B)
- ASB1 (ankyrin repeat and SOCS box containing 1)
- MTCL1 (microtubule crosslinking factor 1)
- CD6 (CD6 molecule)
- PLS3 (plastin 3)
- DHRS2 (dehydrogenase/reductase 2)
- CDC14A (cell division cycle 14A)
- FUBP1 (far upstream element binding protein 1)
- OXCT1 (3-oxoacid CoA-transferase 1)
- ZNF79 (zinc finger protein 79)
- ARHGAP15 (Rho GTPase activating protein 15)
- RFX1 (regulatory factor X1)
- PRKAR1B (protein kinase cAMP-dependent type I regulatory subunit beta)
- PYGL (glycogen phosphorylase L)
- ZSCAN12 (zinc finger and SCAN domain containing 12)
- NRTN (neurturin)
- ADAR (adenosine deaminase RNA specific)
- PSME2 (proteasome activator subunit 2)
- CACNB1 (calcium voltage-gated channel auxiliary subunit beta 1)
- ATP6V0C (ATPase H+ transporting V0 subunit c)
- ARRB2 (arrestin beta 2)
- ARID3B (AT-rich interaction domain 3B)
- C6orf47 (chromosome 6 open reading frame 47)
- RAC2 (Rac family small GTPase 2)
- NMT1 (N-myristoyltransferase 1)
- ZNHIT2 (zinc finger HIT-type containing 2)
- MAPKAPK5 (MAPK activated protein kinase 5)
- BLOC1S1 (biogenesis of lysosomal organelles complex 1 subunit 1)
- AP1S1 (adaptor related protein complex 1 subunit sigma 1)
- PLP1 (proteolipid protein 1)
- CACYBP (calcyclin binding protein)
- ZRSR2 (zinc finger CCCH-type, RNA binding motif and serine/arginine rich 2)
- BCR (BCR activator of RhoGEF and GTPase)
- SLC30A10 (solute carrier family 30 member 10)
- STX4 (syntaxin 4)
- CSNK1G1 (casein kinase 1 gamma 1)
- ERBB2 (erb-b2 receptor tyrosine kinase 2)
- PPWD1 (peptidylprolyl isomerase domain and WD repeat containing 1)
- CD47 (CD47 molecule)
- CD8B (CD8 subunit beta)
- LSR (lipolysis stimulated lipoprotein receptor)
- CEBPD (CCAAT enhancer binding protein delta)
- ZNHIT3 (zinc finger HIT-type containing 3)
- NRSN2 (neurensin 2)
- CDH4 (cadherin 4)
- ACTB (actin beta)
- SLC38A6 (solute carrier family 38 member 6)
- IKBKE (inhibitor of nuclear factor kappa B kinase subunit epsilon)
- AURKA (aurora kinase A)
- GFI1B (growth factor independent 1B transcriptional repressor)
- BLNK (B cell linker)
- MYL9 (myosin light chain 9)
- CHRNG (cholinergic receptor nicotinic gamma subunit)
- CES3 (carboxylesterase 3)
- ACTL8 (actin like 8)
- ATP5MJ (ATP synthase membrane subunit j)
- CD33 (CD33 molecule)
- GRK5 (G protein-coupled receptor kinase 5)
- CD84 (CD84 molecule)
- CIC (capicua transcriptional repressor)
- C2CD2 (C2 calcium dependent domain containing 2)
- BAD (BCL2 associated agonist of cell death)
- EHMT1 (euchromatic histone lysine methyltransferase 1)
- CRNN (cornulin)
- HESX1 (HESX homeobox 1)
- RAI14 (retinoic acid induced 14)
- FDFT1 (farnesyl-diphosphate farnesyltransferase 1)
- DAXX (death domain associated protein)
- CALY (calcyon neuron specific vesicular protein)
- GPR25 (G protein-coupled receptor 25)
- BTN3A1 (butyrophilin subfamily 3 member A1)
- GNG11 (G protein subunit gamma 11)
- B3GALT1 (beta-1,3-galactosyltransferase 1)
- BCAT2 (branched chain amino acid transaminase 2)
- ACSL5 (acyl-CoA synthetase long chain family member 5)
- PPARG (peroxisome proliferator activated receptor gamma)
- ZNF783 (zinc finger protein 783)
- ZNF787 (zinc finger protein 787)
